# EIF5B

Organism: Homo sapiens
Source: CM4AI KOLF21J CRISPRi Gene Perturbation Atlas, Harmonizome

Up-regulated genes (337):
AASS, ABCA5, ABCA8, ABCB5, ABCG4, ABHD12B, ABTB1, ACE, ACSM3, ADAMTSL1, ADCY10, ADGRA1, ADGRF3, ADIRF, AGBL4, AGO3, ALOX5, ANGEL2, ANGPTL3, ANKRD9, ANXA3, APCDD1L, ATP13A5, BHLHE41, BRD10,
BRPF1, BTBD9, BTG2, C1orf52, C1QL3, C5orf58, CALY, CAMK2A, CASP10, CC2D1B, CCDC158, CCDC83, CCDC91, CCNE2, CCR9, CCT8, CD101, CD164L2, CD7, CDH6, CDKAL1, CDKN2D, CFAP410, CHRDL1, CHST10,
CIART, CKAP2L, CLCN4, CLEC4A, CLPSL1, CNNM1, CNTFR, CNTN3, COL11A2, CPEB1, CPLX1, CPM, CPNE5, CPO, CPT1B, CSGALNACT1, CTF1, CYB5A, CYGB, CYP2C18, CYP2C9, CYP7B1, DCST1, DRC12, DUSP7,
DUSP9, EBF1, EBI3, EFHC1, EML5, ENAH, EPSTI1, EVI2B, EVPL, FAM167B, FAM177B, FAM241A, FAM43A, FBLL1, FBRS, FBXO24, FCRLB, FERMT3, FOXO4, FOXP3, FYB2, FZD5, GAB3, GADL1, GALNT4,
GARIN5B, GATA2, GBGT1, GFRA1, GGT1, GIP, GLB1L2, GLI1, GMPPB, GNAZ, GNRH1, GNRHR, GPR179, GPSM3, GRHL1, GRIK3, GRIN2C, GTF2IRD2B, GUCA1A, H2AC15, H2AC7, H4C1, HAPLN4, HASPIN, HEATR6,
HEPHL1, HEPN1, HERPUD1, HEY1, HFE, HLA-DPB1, HMSD, HOGA1, HPCAL1, HRH3, HTD2, IGIP, IGSF6, IRF7, IRGM, JAKMIP3, KCNH5, KCNJ13, KCNK15, KCNQ1, KIAA1755, KLC1, KLHDC1, KLHL21, KLHL26,
KLK6, KLK8, LAT, LIN37, LOC124902436, LPAR5, LPAR6, LRATD1, LSG1, LY6S, LYG2, MACC1, MAGEA10, MAP2, MBOAT2, MEI1, MEOX1, METTL18, MGLL, MMP14, MORN5, MPP4, MS4A6E, MSR1, MUL1,
MUSTN1, MYCT1, MYH11, MYLK4, MYO7A, NAPRT, NCR1, NEDD9, NENF, NEU1, NFKBIZ, NHSL1, NLRC3, NME7, NOD2, NODAL, NOL6, NPIPB9, NPNT, NPR1, NPTX2, NR1I2, NRTN, NUDT17, NUP210L,
ODAD4, OR3A2, OTOF, P2RY2, PABPC4L, PAMR1, PBLD, PCDH19, PCDHGB1, PEX6, PFKFB1, PGBD4, PHEX, PI15, PIGV, PLA2G4B, PLAGL1, PLEKHB1, PLK5, PLSCR1, POMC, PPP1R36, PRB4, PRKCG, PROSER2,
PRPH2, PRSS48, PSME3IP1, PURA, PWWP3B, QRFPR, RAB3D, RANBP3L, RASL11B, RBP5, RDH8, REEP4, RELL2, RETSAT, RGL4, RGN, RGPD1, RHOU, RHPN2, RIC8A, ROGDI, RPH3AL, RTN4RL1, RUNDC3A, S1PR3,
SAMSN1, SARM1, SBF1, SCART1, SCNN1D, SCUBE2, SDR42E1, SELENOP, SELL, SERP2, SERPINA5, SERPIND1, SH2D3C, SHF, SHKBP1, SIRT6, SIX1, SIX3, SLC15A1, SLC29A3, SLC6A3, SP8, SPACA9, SPAG4, SPDYE18,
SPMIP1, SPMIP10, SPN, SRGAP2B, SSPN, STARD5, STARD8, STRC, SYN3, SYNDIG1L, SYT5, SYTL3, TAP1, TAS2R19, TBX20, TCTA, TCTN1, TESK1, TIGD7, TK2, TLCD3B, TMC5, TMEM128, TMEM151A, TMEM151B,
TMEM163, TMEM167B, TMEM171, TMEM179, TMEM184A, TMEM200B, TMEM81, TMPRSS11A, TMPRSS5, TMSB15B, TPRG1, TRERF1, TRHDE, TRIL, TRIM17, TSBP1, UBE3A, UBXN4, UNC80, UPK3BL2, VOPP1, VPS37D, VPS53, WLS, XRCC4,
XYLT2, YY2, ZAR1, ZC3H3, ZNF202, ZNF276, ZNF283, ZNF442, ZNF524, ZNF540, ZNF77, ZNF853
